Organism: Homo sapiens
Source: Harmonizome dataset NIBR DRUG-seq U2OS MoA Box Gene Expression Profiles
Set type: drug perturbation
Association: gene-drug perturbation associations by differential expression of gene following drug perturbation
Measurement: gene expression by RNA-seq

Increased expression (32):
- BLOC1S1 (biogenesis of lysosomal organelles complex 1 subunit 1)
- RNF181 (ring finger protein 181)
- PSMD12 (proteasome 26S subunit, non-ATPase 12)
- PRRX2 (paired related homeobox 2)
- APEH (acylaminoacyl-peptide hydrolase)
- EXOSC10 (exosome component 10)
- PSMB3 (proteasome 20S subunit beta 3)
- RHOG (ras homolog family member G)
- TIMM44 (translocase of inner mitochondrial membrane 44)
- SERP1 (stress associated endoplasmic reticulum protein 1)
- RPL13A (ribosomal protein L13a)
- FKBP2 (FKBP prolyl isomerase 2)
- GADD45GIP1 (GADD45G interacting protein 1)
- ANXA2 (annexin A2)
- RPS27 (ribosomal protein S27)
- APRT (adenine phosphoribosyltransferase)
- ARHGEF25 (Rho guanine nucleotide exchange factor 25)
- TMEM258 (transmembrane protein 258)
- NDUFS8 (NADH:ubiquinone oxidoreductase core subunit S8)
- CSNK2B (casein kinase 2 beta)
- LGALS1 (galectin 1)
- TRMT112 (tRNA methyltransferase activator subunit 11-2)
- RPL28 (ribosomal protein L28)
- DFFA (DNA fragmentation factor subunit alpha)
- FAU (FAU ubiquitin like and ribosomal protein S30 fusion)
- FAM174C (family with sequence similarity 174 member C)
- POLR2I (RNA polymerase II subunit I)
- LOC112694756 (uncharaterized LOC112694756)
- CDC20 (cell division cycle 20)
- PSMA7 (proteasome 20S subunit alpha 7)
- BAX (BCL2 associated X, apoptosis regulator)
- M6PR (mannose-6-phosphate receptor, cation dependent)

Decreased expression (6):
ATP6AP1, TOR1AIP1, MCM3, POTEF, ANXA5, SDHA

Gene set: BE-47-IP08_10uM
Dose=10uM, Acifran, GPR109A agonist targeting HCAR2 (Novartis, 51576)
Link: https://pubchem.ncbi.nlm.nih.gov/compound/51576
